Set: sulfamerazine
Species: Homo sapiens
Database: Harmonizome dataset LINCS L1000 CMAP Chemical Perturbation Consensus Signatures
Set type: small molecule perturbation
Association: gene-small molecule associations by differential expression of gene following small molecule perturbation
Measurement: gene expression by L1000 assay

Increased expression (6):
SKP1 RAVER2 SYNGR3 MT1X COX6A2 ZFY

Decreased expression (7):
IARS2, ARHGEF9, PRR7, FBXL18, EPHB2, CORO2B, MTOR
